# ERK5-IN-2_A-172

Organism: Homo sapiens
Source: Harmonizome dataset Tahoe Therapeutics Tahoe 100M Perturbation Atlas
Set type: drug perturbation
Association: gene-drug perturbation associations by differential expression of gene following drug perturbation
Measurement: gene expression by RNA-seq

ERK5-IN-2 perturbation in A-172 cell line (Tahoe Therapeutics)

Increased expression (100):
- TRIO (trio Rho guanine nucleotide exchange factor)
- KCNMA1 (potassium calcium-activated channel subfamily M alpha 1)
- HSP90AB1 (heat shock protein 90 alpha family class B member 1)
- EGFR (epidermal growth factor receptor)
- PALM2AKAP2 (PALM2 and AKAP2 fusion)
- FLNA (filamin A)
- HDAC9 (histone deacetylase 9)
- PODXL (podocalyxin like)
- CDH13 (cadherin 13)
- EEF2 (eukaryotic translation elongation factor 2)
- SPTBN1 (spectrin beta, non-erythrocytic 1)
- DCBLD2 (discoidin, CUB and LCCL domain containing 2)
- DST (dystonin)
- MYH9 (myosin heavy chain 9)
- ABCA1 (ATP binding cassette subfamily A member 1)
- CALR (calreticulin)
- COL5A1 (collagen type V alpha 1 chain)
- SEPTIN9 (septin 9)
- HSP90B1 (heat shock protein 90 beta family member 1)
- NAV2 (neuron navigator 2)
- AHNAK2 (AHNAK nucleoprotein 2)
- HIVEP2 (HIVEP zinc finger 2)
- GBE1 (1,4-alpha-glucan branching enzyme 1)
- FLNB (filamin B)
- RUNX1 (RUNX family transcription factor 1)
- TPM3 (tropomyosin 3)
- AKAP12 (A-kinase anchoring protein 12)
- ITGA3 (integrin subunit alpha 3)
- NAV1 (neuron navigator 1)
- ABL2 (ABL proto-oncogene 2, non-receptor tyrosine kinase)
- ASPH (aspartate beta-hydroxylase)
- SPTAN1 (spectrin alpha, non-erythrocytic 1)
- APP (amyloid beta precursor protein)
- FNDC3B (fibronectin type III domain containing 3B)
- THBS2 (thrombospondin 2)
- MACF1 (microtubule actin crosslinking factor 1)
- HNRNPA2B1 (heterogeneous nuclear ribonucleoprotein A2/B1)
- LDHA (lactate dehydrogenase A)
- LAMC1 (laminin subunit gamma 1)
- CD44 (CD44 molecule (IN blood group))
- ANXA2 (annexin A2)
- CANX (calnexin)
- ANKRD11 (ankyrin repeat domain 11)
- FNIP1 (folliculin interacting protein 1)
- RHOBTB3 (Rho related BTB domain containing 3)
- SLC39A11 (solute carrier family 39 member 11)
- EFNA5 (ephrin A5)
- DSPP (dentin sialophosphoprotein)
- DIP2C (DIP2 acetate--CoA ligase C (putative))
- MDM2 (MDM2 proto-oncogene)
- IGFN1 (immunoglobulin like and fibronectin type III domain containing 1)
- CAPN2 (calpain 2)
- HSP90AA1 (heat shock protein 90 alpha family class A member 1)
- KLF7 (KLF transcription factor 7)
- MSN (moesin)
- ZMIZ1 (zinc finger MIZ-type containing 1)
- AGAP1 (ArfGAP with GTPase domain, ankyrin repeat and PH domain 1)
- PRKAG2 (protein kinase AMP-activated non-catalytic subunit gamma 2)
- PLEC (plectin)
- ETS1 (ETS proto-oncogene 1, transcription factor)
- MYOF (myoferlin)
- FSTL1 (follistatin like 1)
- ELL2 (elongation factor for RNA polymerase II 2)
- PPP1R15A (protein phosphatase 1 regulatory subunit 15A)
- PBX3 (PBX homeobox 3)
- CENPF (centromere protein F)
- NPM1 (nucleophosmin 1)
- C1D (C1D nuclear receptor corepressor)
- EZR (ezrin)
- TAC4 (tachykinin precursor 4)
- NFE2L1 (NFE2 like bZIP transcription factor 1)
- DYNC1H1 (dynein cytoplasmic 1 heavy chain 1)
- ARHGEF10 (Rho guanine nucleotide exchange factor 10)
- L1CAM (L1 cell adhesion molecule)
- ZSWIM6 (zinc finger SWIM-type containing 6)
- HUWE1 (HECT, UBA and WWE domain containing E3 ubiquitin protein ligase 1)
- EXT1 (exostosin glycosyltransferase 1)
- NCOR2 (nuclear receptor corepressor 2)
- PPFIBP1 (PPFIB scaffold protein 1)
- MPRIP (myosin phosphatase Rho interacting protein)
- UAP1 (UDP-N-acetylglucosamine pyrophosphorylase 1)
- EIF4H (eukaryotic translation initiation factor 4H)
- PTPN14 (protein tyrosine phosphatase non-receptor type 14)
- STAT1 (signal transducer and activator of transcription 1)
- AFF3 (ALF transcription elongation factor 3)
- SMYD3 (SET and MYND domain containing 3)
- DOCK5 (dedicator of cytokinesis 5)
- GOLGB1 (golgin B1)
- PRELID2 (PRELI domain containing 2)
- LHFPL2 (LHFPL tetraspan subfamily member 2)
- TENM3 (teneurin transmembrane protein 3)
- PLOD2 (procollagen-lysine,2-oxoglutarate 5-dioxygenase 2)
- PRKCE (protein kinase C epsilon)
- BNIP3L (BCL2 interacting protein 3 like)
- DPYSL2 (dihydropyrimidinase like 2)
- ANO6 (anoctamin 6)
- OR51B5 (olfactory receptor family 51 subfamily B member 5)
- DNAJC5 (DnaJ heat shock protein family (Hsp40) member C5)
- EIF3A (eukaryotic translation initiation factor 3 subunit A)
- ERRFI1 (ERBB receptor feedback inhibitor 1)

Decreased expression (100):
TMSB10, VIM, GAPDH, MT2A, SPARC, B2M, HLA-B, PLAT, S100A6, MARCKS, S100A10, UBC, DIRAS3, MT1X, FBN1, LMNA, IGFBP3, COL1A2, PTMA, SUCNR1, CD99, IFITM3, IFITM1, CSTB, SERPINE2,
IFIT2, RSAD2, TAGLN2, ADAMTS6, ZC3HAV1, P4HA2, S100A4, PRSS23, ZFP36L1, ABI3BP, NUCKS1, IFIT3, SERPINE1, FTL, LOX, HLA-C, LY6E, RPL35A, PLAUR, HSPB1, PFN1, SOD2, SLC38A1, CKAP4, FN1,
S100A9, GNAS, SEC61G, H3-3B, COL8A1, ISG15, IER3, LGALS1, IFIH1, STC1, ARL4C, PSMA7, GARS1, HLA-E, KRT81, RPL34, MX2, TPT1, OASL, ARL6IP1, IFI6, DKK1, PNRC1, RPL28, HLA-A,
MYL12B, TMEM158, IFI16, P4HA1, SCD, FAM162A, S100A11, RAB1A, CALM1, RRBP1, WTAP, VDAC1, PPDPF, HILPDA, MAP3K2, RPS21, GNB4, CHCHD2, RPS24, POMP, SDC4, GNB2, CD63, SLC5A3, SH3BGRL3
